Organism: Homo sapiens
Source: Harmonizome dataset NIBR DRUG-seq U2OS MoA Box Gene Expression Profiles
Set type: drug perturbation
Association: gene-drug perturbation associations by differential expression of gene following drug perturbation
Measurement: gene expression by RNA-seq

Increased expression (200):
GNAS, MFAP2, SNRPA, TMEM9, NOC4L, ATOX1, NDUFB10, VPS28, KRT17, CIB1, UBE2C, COX8A, POLR2E, APRT, TIMM17B, IFITM3, HSPB1, EIF5AL1, MAPKAPK2, RPL18, TMEM147, HSD17B10, RPL18A, RPS15, SSNA1,
PPP4C, PKMYT1, BCAR1, RPLP2, NDUFA13, CCT7, LMNA, GAPDH, INTS11, MCM4, NDUFA11, THOC6, SSR4, DNLZ, FAM50A, SHC1, TNNI3, PRMT2, TECR, SEC61A1, MVP, AP2S1, TAGLN, TPM2, PRPF8,
RPL37A, RPL15, TBCB, PHPT1, ARL2, PAFAH1B3, ZNRD2, PPDPF, HAGHL, IMPDH2, PCOLCE, RBP1, CCND3, SSC4D, C6orf15, SCAND1, NUP62, NIPSNAP1, LSM7, GSDMD, ASPSCR1, MT1X, DYNLRB1, PUSL1, RABAC1,
BLVRB, TRAF7, SYNPO, SNRPB, UBB, RNASEK, TIMP1, TMEM205, C12orf57, SLC22A17, FES, SYNGR1, PTOV1, HYAL2, ZFPL1, COX5B, ECI1, BUD31, TMEM109, LGALS1, UNC13D, MYL6, ARL14EPL, CDC20, MED25,
YIF1A, IDH3G, RPS5, CENPM, TAF6, SDSL, RPL28, CST3, A1BG, WDR13, CRABP2, PDZD2, DTYMK, NDUFA9, NAA10, NT5C, CNFN, PHGDH, RABGGTA, RPS27, DDIT4, CTSD, FOXP1, NDUFC2, C1QL1,
ASL, RAD9A, CDK11A, SPRYD3, TSTD1, UBXN1, NEDD8, TCEA2, PSMC3, GALK1, UBL7, VPS51, ZNF740, UQCC3, PLEKHG3, NAT14, MICOS13, ALDH16A1, MAP3K12, OBSL1, B4GALT1, FOXO6, SYTL1, MAP3K6, IFITM2,
HMGA1, CD81, MAGED2, RAMP3, NPLOC4, GIT1, KCNQ2, ROMO1, AP1M1, COMMD4, EDF1, THEM6, METRN, MRPL30, TEDC2, PDE4A, APBB1, GET3, MMP10, NADSYN1, TPGS1, P3H1, FTL, SHISA5, FAM174C,
DOK7, NDUFB7, AP2M1, BAIAP2, SCO2, CYBC1, PLXNB2, RPS29, GNB2, P4HB, PITPNM1, NISCH, MPG, TUBB4B, ROGDI, TIMM44, CRYBB2, LGALS3BP, CARM1, PRR11, WDR46, CALR, SPATA33, POMT1, TRIP10

Decreased expression (664):
TYMS, FOXD1, SENP2, USP32, MRPL35, YBX3, UQCRH, EEF1A1, HMGN3, RPL4, PAPSS2, MBOAT2, C1orf174, ERH, TOMM5, MAGEA12, SUN3, CAPN2, RAB32, PRIM2, OLA1, CYCS, NUDCD2, DNAJC10, RPL6,
TM2D3, DNAJC25-GNG10, FKBP14, MAP2K1, RAD21, RPL12, DDX6, PDCD2, TPT1, GOPC, GPX1, COPRS, MTHFD2, MRFAP1, ACTG1, ATG5, MPLKIP, SKA2, COTL1, PCLO, RNF7, RNF141, CHML, CRLS1, TPBG,
DUSP7, VDAC1, ITGB1BP1, DNAJC30, STK17A, MRPL21, EIF1, RAB11FIP1, DPH5, TUBB6, TOR1B, CFH, YWHAG, PEA15, VIM, PIGH, CHCHD1, IMPA2, NR2F2, C1orf216, BLOC1S2, TMEM41B, EARS2, CENPL, ARMCX2,
GDI2, ELAC1, EBNA1BP2, LSM5, FTH1, METTL4, RAN, SPNS1, ARHGAP29, TM9SF3, SCPEP1, S100A10, DUSP11, FNBP1, RAB11FIP3, RPS3A, XAGE1A, PLA2G15, DLAT, CDC23, MLH1, NDUFS3, PLK2, IRF2BP2, TAF11,
GOLGA4, RPS6, AP1S2, GTF2B, ATG3, TXNL4A, PRRC1, PPA1, MORF4L1, NIFK, PPP6R3, TRIM11, EBPL, RANBP2, RPS8, ZWILCH, MRTO4, NDC1, COIL, CDK2AP1, TLR4, PCLAF, KHSRP, ZCCHC17, TPM1,
BEX2, FAM120AOS, PABPC4, KRIT1, PLAC8, MFF, E2F6, DDX5, ADAMTS12, MAGT1, ZDHHC2, NCOA4, SERF1A, EIF4G2, PDIA3, SMIM20, PGK1, ZNHIT3, VPS54, TMEM170A, DDX18, ACYP1, NPR2, ZNF268, RRP1B,
ILF2, MAPRE2, RAP1A, REEP3, GTF3A, CBFB, RAB24, KHDRBS1, SMU1, NEK2, EID2, TCERG1, TMEM230, SNAPC3, NKTR, NAB1, TMX2, TSPYL5, C18orf32, PRKAA1, SKIL, NAPG, CTSV, NPM1, TICRR,
SLC35F2, TMA7, VPS41, UBE2E2, PON2, PRAME, RAPH1, LTAP1, OAT, AEN, PANK4, SRSF3, ATP6AP1, SLC61A1, TACR1, AMMECR1L, RPL7, NUDT4, COPS2, HINT3, EXOC5, AGFG1, TMEM245, GPKOW, MBTPS1,
PRCP, ZNF850, ID1, SRR, MSRB3, COX5A, GALNS, CMTM3, ZNF248, CENPN, MAGEA3, RPL36A-HNRNPH2, XPC, PEX13, UBAP1, EXT1, KNSTRN, LGALSL, ZC3HC1, NCBP2AS2, PRKRA, LRRC20, PPP1CC, HIGD1A, RAB3B,
LARP1, SYCP2, ITGAE, VTI1B, UMPS, TLNRD1, EIF5A2, KCTD6, ZDHHC4, GON7, AFF1, ACAD9, GTPBP1, ATP5PF, IKBKE, UBE2E3, ISCA1, HSPA12A, KIF15, SDCBP, ACTR8, COPS4, VOPP1, LRRC37B, SETMAR,
SELENOS, SERINC3, TCF7L1, MYBBP1A, UNK, CHAF1B, TFB1M, SSR3, NOLC1, SRP68, VPS37C, RPL9, SPECC1L, C12orf75, ZXDC, ACTN1, HSPE1, BTG2, SLC25A24, AK2, ATP11B, B4GALT2, ELMO2, SDR42E1, CDK4,
RPS12, ERCC8, PRPF38A, P3H2, RINT1, HNRNPK, CLPTM1L, PPP2R2A, HINT1, CFAP58, PAPSS1, B3GALNT2, RAMACL, RPL26, MRPL37, RAB3GAP1, POLGARF, PPCS, METTL2A, XRN2, MRAS, TARDBP, TEFM, GPATCH4, MED12,
RPL23A, MPC1, SELENOK, NDN, RAD50, FASTKD5, MRPS6, DDX46, FGF23, SLAIN2, PEBP1, MXI1, CD99, AP4B1, ZNF283, SHANK3, CANX, PIGC, OGA, SH3RF3, ERO1A, BID, SURF6, PRPSAP1, PCNX1,
PDSS1, RHNO1, DNAAF5, NACA, SNAPC1, TMEM243, RLIM, MRPS30, SCAF8, MND1, HNRNPA1, BOLA3, PCGF3, DHX15, DKC1, CDK13, CHCHD2, ATP6AP2, MORN2, C6orf62, ELAVL1, MAOA, TP53INP2, SMIM3, LATS2,
BMP5, MKKS, CSTF1, SYCE1L, CALM2, TM4SF1, ARL6IP5, LSM1, SLTM, FSTL1, PAQR3, SEC22C, ARL6IP1, GLRX, EXOSC8, GOT2, STX6, SRP9, KCNH8, QRICH1, NME7, POGK, DHRS2, PPP2CA, YBX1,
OXCT1, PRDX3, NDUFS1, TMEM39A, LAYN, POLR3GL, YTHDF1, RND3, AKIRIN1, RRP15, EIF3L, PLAU, TEX10, TFRC, NAXD, CORO2A, TAF9B, KXD1, TPRG1L, CMTM6, AFAP1L1, PDZD8, ZCCHC8, CYBRD1, PBK,
GJD3, MCAM, TXNDC17, HNRNPC, PCBP1, PSMD9, FBXO7, AFG3L2, NDUFS6, BLOC1S6, UBXN4, RPL36AL, OGFOD3, ANXA4, MLF1, EIF3H, PNRC2, KTN1, COL13A1, POLR1A, TSLIG3B, CCNL2, LBHD1, NDUFAB1, IDH3A,
ARL8B, TGIF1, PSMA5, ARPC2, PABPC1, TNFRSF12A, SERP1, NBDY, GNL3L, OCIAD2, PPP2CB, COX10, PRNP, CCNQ, ARFGAP3, IGFBP7, OVCA2, GDNF, PPP3CA, RASSF8, TMEM237, CCDC62, RPL19, MORC2, RBM28,
DNAJA2, TSPAN14, ANAPC7, PSMA1, KIAA0232, NUPR1, COX6C, MRPS18B, NEFL, GEMIN5, IL7R, FRMD6, MSMO1, PDCD6IP, PCNA, DCUN1D4, PELO, DENND4B, CT45A5, HNRNPA2B1, ZFP64, BRD7, PTPN2, SLC25A25, RABIF,
BUB3, RIOK3, PRKCQ, PSMG3, MTFMT, SMIM10L1, NCAPH, TRNT1, PSMG2, UBR5, HAT1, COA4, RAB14, GCN1, RPL3, ATP6V1H, XRCC5, PDCD5, JAM3, RPL23, STX18, MCM3, UQCRFS1, SALL2, SLC39A14,
SRSF7, RPL22, AURKA, STRBP, TMSB10, ZFYVE16, RAD51D, NDEL1, OTUB2, ZNF639, SEC22B, VPS4B, TMA16, SAV1, PANK3, PRXL2C, ALS2, ERBIN, RBBP8, PSMG1, MOB3B, FBLN1, PPP4R2, NABP2, RBM5,
BBIP1, RNF138, ST13, PLPP1, TMEM38A, GTF2A2, HMGB1, FAM217B, SMC4, ZNF507, CYLD, MYO19, SMURF2, SVIP, DDX56, SNX11, RFX2, TOMM20, PHTF2, FAF2, PPP2R5E, API5, TIPRL, MTERF1, IREB2,
MAGEC1, GUF1, RALA, STARD7, SULT1A1, ZSCAN29, WASF3, HOXC6, NAP1L1, UAP1, RELL1, CCDC88A, PSMD12, UPF2, PDAP1, SOCS6, USP42, COL12A1, NOB1, DDX17, EIF2B2, ELF2, ERVK3-1, NUP43, FAM219A,
NBEAL1, PFDN1, GPBP1, RPL11, APOBEC3C, UBE4A, RIC8A, BZW2, KIAA1217, HAUS8, VPS45, FKBP3, METTL5, SNRPF, PYM1, KLHL21, FHL2, ALKBH4, TMED10, ORAI3, DRAP1, SNX1, SLC35E2B, SS18L1, KIF5B,
TPMT, STYX, MCF2L, ZNF398, UBE2L5, TRAPPC11, DCTN4, GNL3, CDK7, DHX33, PDIA6, MRI1, WASL, CENPS-CORT, B3GALT6, CDC42SE2, ABHD13, SLC71A1, GOLGA3, FAM24B, ARID5B, NUDCD1, PHTF1, RNF5, TM9SF2,
PHLDB2, NIT2, UBE2N, MYEOV, TOMM40L, APOLD1, BCAM, DR1, PAFAH1B1, TMEM131, PSMC2, ERLEC1, GAREM2, SMAD4, CDYL2, RCC2, C15orf40, SMTN, ABT1, MELK, MRPL33, STMN1, MRPS16, GTF3C4, SLC43A3,
RBM17, SRGAP2, TOP1, RAD51C, QSER1, USP39, MOB3A, PSMD6, CYFIP1, ITPA, CLTC, SNX12, CDPF1, LPGAT1

Gene set: BB-62-MS83_0.1uM
Dose=0.1uM, (R)-3-Cyclopentyl-2-[4-(4-methyl-piperazine-1-sulfonyl)-phenyl]-N-(5-morpholin-4-yl-thiazolo[5,4-b]pyridin-2-yl)-propionamide targeting GCK (Novartis, 59463485)
Link: https://pubchem.ncbi.nlm.nih.gov/compound/59463485
